Gene set: Aspirin_NCI-H2122
Species: Homo sapiens
Database: Harmonizome dataset Tahoe Therapeutics Tahoe 100M Perturbation Atlas
Description: Aspirin perturbation in NCI-H2122 cell line (Tahoe Therapeutics)
Set type: drug perturbation
Association: gene-drug perturbation associations by differential expression of gene following drug perturbation
Measurement: gene expression by RNA-seq

Increased expression (100):
- NAMPT (nicotinamide phosphoribosyltransferase)
- LAMA4 (laminin subunit alpha 4)
- B4GALT5 (beta-1,4-galactosyltransferase 5)
- KRT17 (keratin 17)
- GRB10 (growth factor receptor bound protein 10)
- FN1 (fibronectin 1)
- MAP4K4 (mitogen-activated protein kinase kinase kinase kinase 4)
- NDRG1 (N-myc downstream regulated 1)
- KMT2E (lysine methyltransferase 2E (inactive))
- ADAMTS6 (ADAM metallopeptidase with thrombospondin type 1 motif 6)
- RAB7A (RAB7A, member RAS oncogene family)
- HSP90AB1 (heat shock protein 90 alpha family class B member 1)
- SRRM2 (serine/arginine repetitive matrix 2)
- ITPRID2 (ITPR interacting domain containing 2)
- ZFAND3 (zinc finger AN1-type containing 3)
- IMMP2L (inner mitochondrial membrane peptidase subunit 2)
- SLC39A8 (solute carrier family 39 member 8)
- HELZ (helicase with zinc finger)
- AGPAT4 (1-acylglycerol-3-phosphate O-acyltransferase 4)
- FLNB (filamin B)
- GBE1 (1,4-alpha-glucan branching enzyme 1)
- GOLGA4 (golgin A4)
- CADM1 (cell adhesion molecule 1)
- PDPK1 (3-phosphoinositide dependent protein kinase 1)
- CXCL8 (C-X-C motif chemokine ligand 8)
- APLP2 (amyloid beta precursor like protein 2)
- ARHGAP26 (Rho GTPase activating protein 26)
- ACSL3 (acyl-CoA synthetase long chain family member 3)
- PDIA3 (protein disulfide isomerase family A member 3)
- GMDS (GDP-mannose 4,6-dehydratase)
- RBM33 (RNA binding motif protein 33)
- SMAD3 (SMAD family member 3)
- GK (glycerol kinase)
- SLC6A6 (solute carrier family 6 member 6)
- EXOC4 (exocyst complex component 4)
- RHOA (ras homolog family member A)
- FBXL7 (F-box and leucine rich repeat protein 7)
- NPM1 (nucleophosmin 1)
- TOP2B (DNA topoisomerase II beta)
- TRIO (trio Rho guanine nucleotide exchange factor)
- SOD2 (superoxide dismutase 2)
- BHLHE40 (basic helix-loop-helix family member e40)
- DCP2 (decapping mRNA 2)
- ANKRD11 (ankyrin repeat domain 11)
- DNAJC15 (DnaJ heat shock protein family (Hsp40) member C15)
- PTPRJ (protein tyrosine phosphatase receptor type J)
- PIK3C2A (phosphatidylinositol-4-phosphate 3-kinase catalytic subunit type 2 alpha)
- CLMN (calmin)
- BRD2 (bromodomain containing 2)
- EGLN3 (egl-9 family hypoxia inducible factor 3)
- ADM (adrenomedullin)
- COPA (coat protein complex I subunit alpha)
- TRIM2 (tripartite motif containing 2)
- PRKRIP1 (PRKR interacting protein 1)
- CALR (calreticulin)
- RBMS3 (RNA binding motif single stranded interacting protein 3)
- P4HB (prolyl 4-hydroxylase subunit beta)
- SLC12A2 (solute carrier family 12 member 2)
- IFIH1 (interferon induced with helicase C domain 1)
- FRMD6 (FERM domain containing 6)
- SPATS2L (spermatogenesis associated serine rich 2 like)
- ELOF1 (elongation factor 1)
- ITGA5 (integrin subunit alpha 5)
- HYCC1 (hyccin PI4KA lipid kinase complex subunit 1)
- VPS41 (VPS41 subunit of HOPS complex)
- THBS1 (thrombospondin 1)
- ITPR2 (inositol 1,4,5-trisphosphate receptor type 2)
- GPD2 (glycerol-3-phosphate dehydrogenase 2)
- COG5 (component of oligomeric golgi complex 5)
- CLIC4 (CLIC family member 4)
- ERRFI1 (ERBB receptor feedback inhibitor 1)
- UBE2E1 (ubiquitin conjugating enzyme E2 E1)
- LINGO2 (leucine rich repeat and Ig domain containing 2)
- NFKBIZ (NFKB inhibitor zeta)
- HNRNPA2B1 (heterogeneous nuclear ribonucleoprotein A2/B1)
- RBM39 (RNA binding motif protein 39)
- CA12 (carbonic anhydrase 12)
- MLLT10 (MLLT10 histone lysine methyltransferase DOT1L cofactor)
- NGLY1 (N-glycanase 1)
- CHST11 (carbohydrate sulfotransferase 11)
- MPZL1 (myelin protein zero like 1)
- DLG5 (discs large MAGUK scaffold protein 5)
- PDE10A (phosphodiesterase 10A)
- HNRNPA1 (heterogeneous nuclear ribonucleoprotein A1)
- LRBA (LPS responsive beige-like anchor protein)
- PNISR (PNN interacting serine and arginine rich protein)
- PTEN (phosphatase and tensin homolog)
- KRT18 (keratin 18)
- PAN3 (poly(A) specific ribonuclease subunit PAN3)
- IFIT2 (interferon induced protein with tetratricopeptide repeats 2)
- PRKD1 (protein kinase D1)
- PHLDB2 (pleckstrin homology like domain family B member 2)
- VEGFA (vascular endothelial growth factor A)
- TPR (translocated promoter region, nuclear basket protein)
- RPS19 (ribosomal protein S19)
- KDM3A (lysine demethylase 3A)
- HIVEP3 (HIVEP zinc finger 3)
- DDIT4 (DNA damage inducible transcript 4)
- KDM2A (lysine demethylase 2A)
- RTN4 (reticulon 4)

Decreased expression (100):
LMO7 BACE2 SEMA3C ITGA2 ATOSA TXNRD1 ERO1A PITPNC1 AGAP1 LIMCH1 DSCAM EGFR SVIL SLC7A2 MGAT5 KATNBL1 TPT1 ABHD17C SAMD4A PARD3 NPEPPS NR3C1 GULP1 RBM47 ATP2C2
HERC4 NCOR2 AHNAK BZW1 AKAP13 MAML3 TXNIP MTUS1 KYNU CAPN2 YWHAZ ASPH ACTG1 LGALS3 NEBL SMYD3 NT5C2 LAMB3 CEACAM6 MYO1E TM4SF1 GPBP1 CSGALNACT1 PKM TJP1
FOXP1 PAFAH1B1 CCNI STRN3 PTPRK HLA-B SQSTM1 MYO6 SLMAP FOXO1 CUX1 NHSL1 SMURF1 IGF1R CSNK1A1 MACC1 RPL19 INHBA ASH1L FOXO3 SOS1 TNPO1 KCNH8 RPLP1 TMSB10
STAT1 BTG1 SMG7 CEMIP UBE2H MYO5C HMGA2 TCF7L2 MUC16 SLC12A6 BCL2L1 MED13L RUNX1 KPNB1 ANTXR2 HECTD1 ANXA2 TUSC3 NCOA2 OGA CMIP CLMP CPEB4 RAB1A AK1
